Organism: Homo sapiens
Source: Harmonizome dataset Carcinogenome Chemical Perturbation Carcinogenicity Signatures
Set type: small molecule perturbation
Association: gene-small molecule perturbation associations by differential expression of gene following small molecule perturbation
Measurement: gene expression by L1000 assay

Increased expression (22):
NUDT9 SNAP25 CYCS INPP4B ABCC5 MYLK NR3C1 CBR3 E2F2 CSK MOK STIMATE CHN1 PPARG ST3GAL5 ANO1 AMDHD2 MLLT11 PRR15L LPAR2 POLR2K CCL2

Decreased expression (16):
- DNAJA3 (DnaJ heat shock protein family (Hsp40) member A3)
- CDKN1B (cyclin dependent kinase inhibitor 1B)
- CRELD2 (CRELD disulfide isomerase 2)
- PCNA (proliferating cell nuclear antigen)
- DSG2 (desmoglein 2)
- ADI1 (acireductone dioxygenase 1)
- HERPUD1 (homocysteine inducible ER protein with ubiquitin like domain 1)
- GOLT1B (golgi transport 1B)
- CNDP2 (carnosine dipeptidase 2)
- TRIB3 (tribbles pseudokinase 3)
- CD58 (CD58 molecule)
- EGF (epidermal growth factor)
- SSBP2 (single stranded DNA binding protein 2)
- EIF5 (eukaryotic translation initiation factor 5)
- CASP7 (caspase 7)
- TARBP1 (tRNA guanosine 2 -O-methyltransferase TARBP1)

Gene list: CRCGN012_HEPG2_24H:B24
4,4'-oxydianiline 1.26 um perturbation at 24 h in HEPG2 (Carcinogenome)
